# Increased/decreased drug resistance in hTERT-RPE1, Cisplatin-2/Cisplatin-3 1.5 µM

Organism: Homo sapiens
Source: BioGRID ORCS
Library: Toronto Knockout version 3 (TKOv3) (CRISPRn, knockout, Cas9)
Format: Pool, positive and negative selection
Genes scored: 17272
Analysis: DrugZ
Hit criterion: Score.1 (Z-score) < -3.0 OR Score.1 (Z-score) > 6.0
Study: Olivieri M (2020), PMID 32649862

KO of genes with a negative Z-score confers sensitivity to drug KO of genes with a positive Z-score confers resistance to drug

Hits (140):
- FANCA (FA complementation group A): Z-score -21.9
- FAAP100 (FA core complex associated protein 100): Z-score -21.5
- ERCC8 (ERCC excision repair 8, CSA ubiquitin ligase complex subunit): Z-score -20.4
- FANCD2 (FA complementation group D2): Z-score -17.4
- UBE2T (ubiquitin conjugating enzyme E2 T): Z-score -17.3
- FANCI (FA complementation group I): Z-score -17.1
- BRIP1 (BRCA1 interacting DNA helicase 1): Z-score -16.6
- FANCF (FA complementation group F): Z-score -16.2
- FAAP24 (FA core complex associated protein 24): Z-score -15.1
- FANCB (FA complementation group B): Z-score -13.9
- GTF2H5 (general transcription factor IIH subunit 5): Z-score -13.3
- FANCC (FA complementation group C): Z-score -12.9
- FANCG (FA complementation group G): Z-score -12.4
- UVSSA (UV stimulated scaffold protein A): Z-score -12.3
- BTAF1 (B-TFIID TATA-box binding protein associated factor 1): Z-score -12.1
- TXNDC17 (thioredoxin domain containing 17): Z-score -11.5
- RAD51B (RAD51 paralog B): Z-score -11.4
- RFWD3 (ring finger and WD repeat domain 3): Z-score -11.3
- ERCC5 (ERCC excision repair 5, endonuclease): Z-score -11.2
- FANCL (FA complementation group L): Z-score -11.2
- UBE2M (ubiquitin conjugating enzyme E2 M): Z-score -10.8
- PTPA (protein phosphatase 2 phosphatase activator): Z-score -10.6
- CYB5R4 (cytochrome b5 reductase 4): Z-score -10.5
- EME1 (essential meiotic structure-specific endonuclease 1): Z-score -10.2
- FANCM (FA complementation group M): Z-score -10
- MAD2L2 (mitotic arrest deficient 2 like 2): Z-score -10
- DSCC1 (DNA replication and sister chromatid cohesion 1): Z-score -9.95
- FANCE (FA complementation group E): Z-score -9.86
- ERCC6 (ERCC excision repair 6, chromatin remodeling factor): Z-score -8.87
- UBA3 (ubiquitin like modifier activating enzyme 3): Z-score -8.8
- DRAP1 (DR1 associated protein 1): Z-score -8.71
- NPEPPS (aminopeptidase puromycin sensitive): Z-score -8.63
- ESCO1 (establishment of sister chromatid cohesion N-acetyltransferase 1): Z-score -8.18
- MUS81 (MUS81 structure-specific endonuclease subunit): Z-score -8.14
- RAD51D (RAD51 paralog D): Z-score -7.88
- FAN1 (FANCD2 and FANCI associated nuclease 1): Z-score -7.49
- TIPRL (TOR signaling pathway regulator): Z-score -7.43
- RMI2 (RecQ mediated genome instability 2): Z-score -7.02
- NAE1 (NEDD8 activating enzyme E1 subunit 1): Z-score -6.98
- SLX4 (SLX4 structure-specific endonuclease subunit): Z-score -6.91
- BRCA2 (BRCA2 DNA repair associated): Z-score -6.49
- ENO1 (enolase 1): Z-score -6.46
- PUM1 (pumilio RNA binding family member 1): Z-score -6.34
- MCM9 (minichromosome maintenance 9 homologous recombination repair factor): Z-score -6.27
- PDS5A (PDS5 cohesin associated factor A): Z-score -6.13
- AP2S1 (adaptor related protein complex 2 subunit sigma 1): Z-score -6.11
- PALB2 (partner and localizer of BRCA2): Z-score -6.03
- ERCC1 (ERCC excision repair 1, endonuclease non-catalytic subunit): Z-score -5.96
- NBN (nibrin): Z-score -5.9
- PTBP1 (polypyrimidine tract binding protein 1): Z-score -5.71
- RNASEH2A (ribonuclease H2 subunit A): Z-score -5.69
- BRCA1 (BRCA1 DNA repair associated): Z-score -5.66
- CCAR1 (cell division cycle and apoptosis regulator 1): Z-score -5.6
- AGK (acylglycerol kinase): Z-score -5.59
- NAA30 (N-alpha-acetyltransferase 30, NatC catalytic subunit): Z-score -5.54
- DCLRE1A (DNA cross-link repair 1A): Z-score -5.46
- PPP1R8 (protein phosphatase 1 regulatory subunit 8): Z-score -5.46
- LMNB1 (lamin B1): Z-score -5.42
- ANAPC15 (anaphase promoting complex subunit 15): Z-score -5.42
- XPA (XPA, DNA damage recognition and repair factor): Z-score -5.39
- RAD1 (RAD1 checkpoint DNA exonuclease): Z-score -5.36
- HROB (homologous recombination factor with OB-fold): Z-score -5.34
- PKMYT1 (protein kinase, membrane associated tyrosine/threonine 1): Z-score -5.3
- NAA35 (N-alpha-acetyltransferase 35, NatC auxiliary subunit): Z-score -5.21
- RTEL1 (regulator of telomere elongation helicase 1): Z-score -5.18
- UBE2H (ubiquitin conjugating enzyme E2 H): Z-score -5.17
- EXO1 (exonuclease 1): Z-score -5.17
- CHTF8 (chromosome transmission fidelity factor 8): Z-score -4.92
- ZFAT (zinc finger and AT-hook domain containing): Z-score -4.89
- INTS10 (integrator complex subunit 10): Z-score -4.8
- CUL3 (cullin 3): Z-score -4.77
- USP7 (ubiquitin specific peptidase 7): Z-score -4.76
- AUNIP (aurora kinase A and ninein interacting protein): Z-score -4.73
- XRCC2 (X-ray repair cross complementing 2): Z-score -4.68
- MCPH1 (microcephalin 1): Z-score -4.68
- ATM (ATM serine/threonine kinase): Z-score -4.68
- RNF8 (ring finger protein 8): Z-score -4.66
- ICE2 (interactor of little elongation complex ELL subunit 2): Z-score -4.6
- MECR (mitochondrial trans-2-enoyl-CoA reductase): Z-score -4.58
- WDR48 (WD repeat domain 48): Z-score -4.53
- RAD18 (RAD18 E3 ubiquitin protein ligase): Z-score -4.53
- FIRRM (FIGNL1 interacting regulator of recombination and mitosis): Z-score -4.5
- SYNE1 (spectrin repeat containing nuclear envelope protein 1): Z-score -4.44
- DHX35 (DEAH-box helicase 35): Z-score -4.42
- MCM8 (minichromosome maintenance 8 homologous recombination repair factor): Z-score -4.41
- PAXIP1 (PAX interacting protein 1): Z-score -4.4
- REV3L (REV3 like, DNA directed polymerase zeta catalytic subunit): Z-score -4.39
- WHR1 (winged helix repair factor 1): Z-score -4.33
- MEMO1 (mediator of cell motility 1): Z-score -4.31
- USP9X (ubiquitin specific peptidase 9 X-linked): Z-score -4.28
- ECHS1 (enoyl-CoA hydratase, short chain 1): Z-score -4.25
- HELQ (helicase, POLQ like): Z-score -4.23
- PGD (phosphogluconate dehydrogenase): Z-score -4.22
- HUS1 (HUS1 checkpoint clamp component): Z-score -4.2
- WDR26 (WD repeat domain 26): Z-score -4.2
- DDX11 (DEAD/H-box helicase 11): Z-score -4.19
- HUWE1 (HECT, UBA and WWE domain containing E3 ubiquitin protein ligase 1): Z-score -4.16
- RNASEH2B (ribonuclease H2 subunit B): Z-score -4.16
- KDM8 (lysine demethylase 8 (putative)): Z-score -4.13
- INTS14 (integrator complex subunit 14): Z-score -3.96
- BLM (BLM RecQ like helicase): Z-score -3.94
- CIP2A (cellular inhibitor of PP2A): Z-score -3.92
- GLMN (glomulin): Z-score -3.87
- ESCO2 (establishment of sister chromatid cohesion N-acetyltransferase 2): Z-score -3.85
- TRAIP (TRAF interacting protein): Z-score -3.8
- TPI1 (triosephosphate isomerase 1): Z-score -3.76
- BRAP (BRCA1 associated protein): Z-score -3.63
- FZR1 (fizzy and cell division cycle 20 related 1): Z-score -3.62
- GIGYF2 (GRB10 interacting GYF protein 2): Z-score -3.6
- WDHD1 (WD repeat and HMG-box DNA binding protein 1): Z-score -3.59
- RMI1 (RecQ mediated genome instability 1): Z-score -3.58
- MAU2 (MAU2 sister chromatid cohesion factor): Z-score -3.58
- MIB1 (MIB E3 ubiquitin protein ligase 1): Z-score -3.57
- DHX9 (DExH-box helicase 9): Z-score -3.57
- CCS (copper chaperone for superoxide dismutase): Z-score -3.48
- HSPA8 (heat shock protein family A (Hsp70) member 8): Z-score -3.41
- SRSF11 (serine and arginine rich splicing factor 11): Z-score -3.41
- PSMB6 (proteasome 20S subunit beta 6): Z-score -3.4
- GABPB1 (GA binding protein transcription factor subunit beta 1): Z-score -3.39
- SPOP (speckle type BTB/POZ protein): Z-score -3.38
- CREB1 (cAMP responsive element binding protein 1): Z-score -3.35
- ELOF1 (elongation factor 1): Z-score -3.33
- DNTTIP1 (deoxynucleotidyltransferase terminal interacting protein 1): Z-score -3.29
- XRCC3 (X-ray repair cross complementing 3): Z-score -3.27
- DBF4 (DBF4-CDC7 kinase regulatory subunit): Z-score -3.15
- INTS15 (integrator complex subunit 15): Z-score -3.15
- USP1 (ubiquitin specific peptidase 1): Z-score -3.14
- RAD51AP1 (RAD51 associated protein 1): Z-score -3.12
- RBBP8 (RB binding protein 8, endonuclease): Z-score -3.12
- STIP1 (stress induced phosphoprotein 1): Z-score -3.12
- SFR1 (SWI5 dependent homologous recombination repair protein 1): Z-score -3.12
- SUZ12 (SUZ12 polycomb repressive complex 2 subunit): Z-score -3.09
- SART1 (spliceosome associated factor 1, recruiter of U4/U6.U5 tri-snRNP): Z-score -3.09
- SETD2 (SET domain containing 2, histone lysine methyltransferase): Z-score -3.07
- CTNNBL1 (catenin beta like 1): Z-score -3.07
- RAD17 (RAD17 checkpoint clamp loader component): Z-score -3.06
- DNAJC8 (DnaJ heat shock protein family (Hsp40) member C8): Z-score -3.06
- LMNA (lamin A/C): Z-score -3.04
- BARD1 (BRCA1 associated RING domain 1): Z-score -3.03
- CDCA5 (cell division cycle associated 5): Z-score -3.01

Cells: hTERT-RPE1 (Retinal Pigment Epithelium Cell Line)
Setup: Drug Exposure, 18 Days, Cisplatin-2/Cisplatin-3 1.5 µM
Phenotype: response to chemicals
